# CPC005 A375 24H-fgin-1-27-10.0

Organism: Homo sapiens
Source: Enrichr library LINCS L1000 Chem Pert
Set type: genes differentially expressed after treatment with a drug or compound
Resource: https://clue.io/

Up-regulated or higher (59):
ABCA6, ABCC6, ACO2, ADM, AFF1, ARHGAP19, ARHGAP22, ARID4B, ASRGL1, BICD1, BICD2, CAP2, CAST, CBLB, CCDC144A, CCL5, CD247, CDHR1, CEP135, CLEC4M, CTF1, CYP2W1, DHRS2, DNM1L, DUSP26,
DYNC1LI2, EHD1, EHMT1, EPHX2, EPOR, ERLIN1, FKBP4, FOXM1, GAS2, GNAT3, H4C4, HHEX, IER3, IGHM, IMPDH1, KDELR2, KRT5, NPEPL1, PAPPA2, PHKA1, PKLR, PSMC6, PTK2B, REEP4, RGS9,
RPA1, RREB1, SOX11, STK10, TANK, TBC1D1, TIPARP, ZNF10, ZNF768

Down-regulated or lower (48):
APEH, APMAP, ARHGAP35, ATF7IP, ATP6V0E1, BABAM2, BCAR3, BCL7A, CCNH, CDC14A, CEP85, CFLAR, CLNS1A, COPS7B, DAG1, DHRS12, DNAJC6, DYRK4, EED, FOLH1, FOXJ3, GABRA4, GABRG2, GBE1, GRWD1,
HLA-DQB1, HTR2C, HTR3A, IGF2R, IL1R1, ITGA10, KAT7, LRRC15, NOP14-AS1, NRSN2, NRTN, PGM1, PGM5, PGRMC1, PPP1R17, PTGDR, PTPRF, SEC22B, SMARCA4, WEE1, WSB1, ZNF821, ZNF83
